Organism: Mus musculus
Source: Enrichr library TF-LOF Expression from GEO
Set type: genes differentially expressed after knockdown, knockout, mutation or overexpression of the named gene
Resource: http://www.ncbi.nlm.nih.gov/geo/

Up-regulated or higher (261):
1556646_AT, 228586_AT, 229673_AT, 239795_AT, 241154_X_AT, AA572675, Adam10, AF086007, AF119866, AF339772, Aff3, AI033582, AI373512, AI492860, AI682088, AI692920, AI732794, AI742522, AI742901, AI810034, AI820645, AI924246, AK021614, AK024132, AK024520,
AK024624, AK090970, AK093656, AL049983, AL050043, AL831855, AL833492, AL833691, Ankrd26, Ankrd6, Anp32e, Arhgap12, Arhgap28, Asgr1, Atp13a3, Atxn3, AU121725, AU146468, AW139525, AW340093, Bbs4, BC007733, BC016673, BC033643, BC033702,
BC040181, Bcap29, BCAS4, BF435734, BF515158, BG250907, BG542645, BM662646, BM992214, C5ORF24, C5ORF55, Cabyr, Camk1g, Camta1, CBWD7, Ccdc167, Ccdc24, Ccdc40, Ccdc71, Ccny, Cdc42bpb, Cdh12, Cenpi, Chrna4, Clcn4,
Colgalt2, Cpa6, Cpeb2, Crebzf, Csnk1d, Csnk1g1, Cx3cl1, Dcaf7, Dct, Dctn1, Ddx19a, Dhx33, Dhx34, Dio2, Dnah14, Dnajb7, Dync1h1, En2, Enc1, Entpd4, Epha3, Etv5, Exoc7, Fam114a1, Farp1,
Fdft1, Fndc3a, FRY-AS1, Garem2, Garin4, Gart, Gba2, Gcfc2, Gdf15, Gmnn, Gnas, Gng4, Gphn, Gucy1a1, Hells, Hivep3, Hmgxb3, Hsdl1, IFI27L2, Igsf9b, Ilf3, Ino80e, Ints4, Ippk, Ism1,
Itga9, Kctd20, Kctd5, KIAA1654, KIAA1661, Klhl36, Krt18, L1td1, Lcat, Ldb2, Lhfpl5, LINC00032, LINC00892, Lmln, LOC100287515, LOC100287598, LOC100506295, LOC100507153, LOC100507425, LOC389023, LOC729291, Lonp2, Lonrf1, Ltb4r1, Ltb4r2,
Mamdc4, Maml3, Map2k7, Mapk14, Mapkap1, Max, Mettl15, MGC4859, Micall1, Mindy4, Morn2, Myo9b, Nacc2, NBLA00301, NBPF24, Nek6, Nova2, Nrxn2, Nthl1, Nup50, OR2M4, OR4C1P, Panx2, PCGEM1, Pcnp,
Pcsk6, Pde2a, Pde6d, Pdia6, Pdxk, Pes1, Pex13, Plcg1, Pld5, Plekhh2, Plpp5, Plxna1, Pnma3, Pof1b, Polr2d, Pon2, POTED, Ppfibp1, Ppm1f, Ppm1h, Prkd3, Prkdc, Prxl2a, Psme4, Psmf1,
Ptgdr2, Ptgr3, Ptpdc1, R91734, Rab40c, Rab4a, Rad51d, Ralbp1, Ralgapa1, Rbm25, Rbsn, Rfesd, Rflnb, Rfx4, Rhot2, Ripk4, Robo1, Rspry1, Ruvbl1, Septin11, Sgcd, Sgpl1, Shisal1, Slc35d1, Slc39a6,
Smyd2, Snapc5, Spdef, Spg7, Srp54a, SSX4B, Stt3a, Sv2a, Sytl2, Tab3, Tacc1, Tasor, Tbx3, Tiam1, Tmcc3, Tmeff2, Tmem131, Tmem178b, Tnpo2, Trabd, Trip13, Tspan14, Ttll3, Tubb3, TUBBP5,
Twsg1, Ube2z, Ube3b, Ubfd1, Ubl7, Vezt, Vps39, Wdhd1, Xpo7, Zfp341, ZNF644

Down-regulated or lower (414):
AF086240, Tagap, AL119491, C18ORF15, BC030088, AI219891, Dnajc3, AA365670, Caskin1, AK024995, AK026725, Set, Suclg2, Wt1os, Traf3ip2, Drc3, BG547809, Sgms2, KIAA0020, Shpk, Ddit4, AV657369, LOC441242, Zmym2, Snhg8,
Huwe1, Zcwpw1, Pgm2, Scnn1a, Pde1a, Chd4, Hcfc1r1, MARC2, C17ORF76-AS1, AI733179, Nabp1, Amn, AI356003, Purg, Esco2, Fndc9, H2ax, Marchf2, Tstd2, Il11ra1, Phyhip, Crip3, Spata13, S100a6, AF090894,
240630_AT, LOC728073, Nhsl1, Hdac8, CSHL1, AU147910, 230423_AT, Rnd3, Cilp, Nfx1, Alpk2, Pimreg, BI668873, Chst4, Sap30, ZNF619, BG721449, Npepps, Myo1c, LOC283485, Pacs2, Gja1, Hecw1, Ppargc1a, AI829734,
Hmgb1, ZNF285, Igfbp5, BC031239, Mycl, Clock, Kat2a, AA769202, AK024909, Nr0b2, Acta2, Grem2, Fbxw2, Repin1, AW003583, AW243038, Sys1, AK000787, C7, Angptl1, LINC00921, SIGLEC8, AL137642, Sec16b, Lmtk2,
Rpl34, AI697792, AA693937, BC029472, AL117603, Art1, 216578_AT, Chrm5, Slc19a1, Mbtps2, Tmem19, Sema6a, Csgalnact1, 241849_AT, Taf5, LOC100506828, Polr2j, AA406237, Tmem52b, Reep6, H2af-ps2, Gna12, Arhgap22, Rarres2, Dio3os,
Cmtm3, BCRP3, AK022239, LINC00294, AI076788, Ypel2, Gclm, AK023640, Fam178b, Tpk1, Sptb, Mrpl57, 234385_AT, Fam163b, Nxf2, Ddr2, ZBED6CL, Tpt1, Cdc42ep4, Rab3d, Amz1, Golim4, Cited2, AI674915, SERPINA1,
AI082569, Rpl36a, AA115105, Ptp4a2, AK024864, Acot11, Mfsd6, Pdgfra, H2az2, 243781_AT, Arl14ep, Helq, Foxo1, BC042964, Cobll1, Rab31, C17ORF104, Erbb4, Omg, AU152069, Sugt1, AW296203, Lima1, 240923_AT, Tax1bp3,
Zfp212, Foxp2, Otud4, Arhgef12, H24302, AL833811, Anxa3, Chchd5, P2rx6, Nrm, Etaa1, BE312027, Hoxa2, AK025082, Vdr, AK094364, Inmt, FLJ16734, 236572_AT, BF433474, Frat1, BM976038, CCL21, Esrp2, Dusp7,
Npy2r, Map7, 1557457_AT, Krabd3, Aqr, Stab1, Micall2, AI076370, CYP3A4, Rpl7, Adgrv1, LOC254128, Rgma, 240478_AT, Dscc1, AI627532, Srebf1, LIPJ, Abcc4, Samd13, Rcl1, Samd12, Slc39a5, Gucy1a2, AU148005,
AK026439, LOC100133920, Arhgef4, RP9P, Fbln1, Lsm14a, R38642, Lzts2, Kctd7, Adcy1, CENPVP2, Rpl21, Ehf, Slc8a1, AK000185, Ccni, AW183782, AW263527, Alad, Rpl37, Tfe3, Slc16a9, Gria3, BE049061, Clstn2,
Gbgt1, Csf3r, Gtf3a, Hibch, Gk5, Fasl, AA766814, BC033698, BF059284, Trim72, Enpp1, Rarb, Polr1h, BE620513, AW300085, Tmem170, KIF9-AS1, KRTAP4-4, BE674309, Bcl6, AI955094, Erich1, BE045661, St8sia1, H07112,
Galm, Rpl7a, AW005925, Opalin, LOC339535, Popdc3, Adgrl2, LOC100128185, Mrps18c, HSFX2, Ift81, Skil, Nudt1, BC043369, Rufy3, Pced1b, LOC389895, Brs3, Sox6, C4ORF3, LOC100130741, Dcaf1, Ddx6, Txnrd1, Niban2,
Myl4, Kcnj4, Negr1, Pip4k2a, AL036532, LOC283352, PTCHD3P1, Fam20b, Pdha1, Apoe, Cenpu, Colgalt1, Fbln5, Eef1a1, Ebpl, C3ORF36, LOC100506858, AL355688, Arhgef28, Ctso, Mlx, Dlec1, ZNF468, Lrrc43, Slc29a1,
OR51J1, Crispld2, Them4, AA706950, Atp11c, Cyyr1, Epb41l2, St14, 243914_AT, Sycp3, Rtn4rl1, Map3k19, AA457049, Celf1, Haghl, St6gal2, Nptxr, Lancl2, Lrp3, Paqr7, Fbxl18, BC031271, Fam117b, Lamtor3, LOC100506966,
Vamp5, AK025114, Klhl1, R40759, Snx7, Tapt1, AK025325, AJ011602, Itsn2, Rp9, Slc4a7, KIR2DS2, Dcst1, Prrg1, 217544_AT, Cldn9, 242787_AT, AK001128, Kcnq1, 238415_AT, AW970002, Angptl3, Ndrg4, AI733564, Hpse,
U88968, Ralgapa2, Il6ra, TRIM73, Rnpc3, BF508564, SSX1, Cdan1, BC016356, GGT2, Coq2, AK025156, AK025053, Rps6ka4, Dync2i2, Mrpl33, Zfp91, TRIM4, Usp53, Nup62cl, Kidins220, Tspan17, Bnc2, 1570110_AT, Cbln4,
HR44, C10ORF76, LOC400654, Mkrn3, FTL, SPRNP1, Errfi1, Gprc5b, Csdc2, LOC100287689, Tmod1, Nek7, 225640_AT, 1569568_AT

Gene list: ctnnb1 21565795 adrenocortical adenomas lof mouse gpl570 gds3912
Study: GDS3912
